Gene set: BUB1 knockdown 96h HA1E
Species: Homo sapiens
Database: Enrichr library L1000 Kinase and GPCR Perturbations
Set type: genes differentially expressed after knockdown, knockout, mutation or overexpression of the named gene
Resource: https://clue.io/

Up-regulated or higher (300):
C5AR2, THOC5, FAM204A, EPHB2, PSMC3IP, HAUS5, SRRT, NENF, CAMKK2, PCNP, PDE4D, LAGE3, LGSN, CRYGA, RBFA, LPAL2, EEF1A1, CHRNE, CACNA1F, CPS1-IT1, PKD2L2, RPS3A, TUBG2, CLCN6, KAZALD1,
PRPH2, CLDN16, ADRA1A, ALDOAP2, MYO7A, RPL35A, ACTG1, FGF23, KRT33A, MYOZ3, DHDDS, PDE11A, HTR1D, DCAF1, NFATC4, ELAC1, KHDRBS1, ABCA4, RNF14, PIK3R4, POU3F4, USP22, ACSBG1, LRTM1, DVL2,
TCEAL1, FSHR, GP5, KLHL22, ZIC4, BMP15, LOC100508797, ONECUT1, GPR85, CCDC87, TCFL5, FANCC, TACC1, CFAP44, PPP1CB, HTR1E, PARP1, GRM7, NPAS3, H2BC15, ASB7, EPM2A, ZNF460, SMG6, PHTF1,
PREX2, HSD17B3, KIR2DL1, AKAP6, FAM106A, AOC2, TTLL5, MAP7D3, MPL, MMP20, SELL, CYP2F1, TP53AIP1, RAD51, CCL16, LINC00115, MORF4L1, RECQL5, SLC35A2, KIAA0087, ADAMTS20, PRKCD, TCL6, MYCNOS, UBE2D2,
FAM86C1P, FAM120C, PHAF1, ID2, C10orf95, RPL10, DNAH7, ZNF142, CRIP1, ALK, SLC6A16, IL1RAPL2, SIKE1, TAF7L, DMC1, MAP3K6, RPL41, GUCY1B2, SHOX, LILRP2, H2BC11, SMIM2, LOC100507619, LILRB4, TNKS2,
PDE3A, TMEM212, ITSN1, ERG28, DLGAP2, KCNV2, SPACA1, SCUBE3, WDR55, GSN-AS1, ADAMTSL4, KCNC3, KCNJ12, PYGO1, SPATA31C2, KDM4D, RNF2, PKLR, PCDHA3, AUNIP, RPL7, KRT33B, TAS2R7, PLA2G5, FBXO40,
EEF1AKMT2, LRRN2, NAT9, PCIF1, SLC5A2, TAAR3P, MAL, CBLL1, POLG, MCAM, FGF18, DNASE2B, ASIC3, SLC5A5, LOC644450, GFM1, GPR75, KIF26B, PEAK1, ZNF208, NDEL1, GABRB2, TAAR5, SEC24D, TIMM17A,
LOC100507424, GGA3, RRP8, LBX1, SCN10A, EYA4, HNRNPK, BBS4, ZNF287, BICDL1, FASN, PPIAL4A, OSBPL10, COX10, IQSEC3, OR7C1, EFNA4, GINS3, KCNQ3, ID2B, WNT6, KIAA1654, SDHB, NDUFAF5, YY2,
FLJ11292, MCM9, LPL, KCNJ14, SLC39A9, COL4A3, HTR1F, PHF8, DLX6, FSTL4, PGP, KLF8, PDS5A, SPECC1L, FER1L4, MVK, WNT8B, ZNF75D, SLC35F2, OR1A1, WDCP, TPT1P8, PART1, SLCO1A2, ERCC4,
AP4M1, PALS2, IRS4, GBF1, CNOT9, CCDC7, ANGPT4, RBBP4, GALR1, ADAM5, SAMD4A, ACSL6, SPEF1, ZBTB14, ART1, DMRT1, SLC66A3, RUSF1, OCEL1, MINAR1, RPL23AP32, HTR3A, HEATR3, OR10C1, CTIF,
PLD2, RINT1, OR5I1, SLC27A5, TIMELESS, RAB27A, LINC01711, ENTPD2, SPPL2B, ELK1, RREB1, CLUL1, MTRF1L, GPATCH4, PIAS2, EGFR, RARB, IGHG1, RBM12, CCHCR1, DIO2, SMAD4, RPL23A, TRPM3, SHMT1,
LAMTOR5, UROD, OR52A1, LRRC14, NOL10, LRRC75B, TIMM8A, RPS6KA6, SMAD2, IGHV5-78, IL19, RERE, CCDC40, APOOL, PHF2, AKAP5, CYP4A11, PPP4R3B, KCNH1, PHF14, EBF2, USE1, HCG4, NUDT7, WARS2

Down-regulated or lower (300):
ABT1, ACTN3, ACVR2B, ADARB2, ADCY8, ADGRE3, ADGRG3, AGAP2, AKIP1, ALDOB, ANKS1B, ANP32CP, APAF1, APOE, ARHGAP26, ARHGAP33, ARHGEF15, ARID3A, ARR3, ATF7, ATP4B, B3GNT3, BACH1, BCL2L10, BLTP1,
BMP8A, BMP8B, BRME1, BTNL3, C14ORF56, C2CD2L, CABP2, CACNA1G, CACNA1I, CALCR, CBLB, CCDC82, CCL25, CCNH, CCR6, CD2BP2, CDC25A, CDKN1A, CEACAM3, CEACAM4, CEBPE, CHAF1A, CHIC2, CHRNA6, CHRND,
CLCN1, CLEC4M, CLTA, CLUHP3, CPT2, CRHR1, CRYBB3, DCAF15, DCAF17, DHX30, DHX8, DNASE1, DOCK5, DOK3, DPYSL4, DRD4, DSCC1, EFCAB6, EIF2B4, EIF3F, EIF5, ELL, ENTPD7, EPO, ERN1,
ESRRA, ETV7, EXO5, FARSA, FASLG, FBP2, FCN2, FOXN1, GAPDH, GCKR, GDF15, GFER, GJA9, GLRA1, GMNN, GNAT1, GOLGA1, GPR12, GPR132, GPR157, GPR45, GRIK4, GRM8, GTPBP1, GVINP1,
H2AC15, HCG9, HIP1R, HIPK3, HLA-DRB6, HNF4A, HNRNPC, HOXA3, HOXD3, HS3ST3B1, IGF2R, IL23A, IL5RA, INKA2, IST1, IVD, JUN, KAT6A, KCNA10, KCNE1, KCNH4, KIF24, KIF25-AS1, KLK14, KMT2A,
KRT19P2, LATS1, LDB1, LFNG, LINC00474, LINC01558, LMAN2, LOC100130741, LOC100131532, LOC100505870, LPAR2, LRAT, MACF1, MAFK, MAPK8IP3, MAPRE3, MARK2, MARK3, MC3R, MCF2L-AS1, MCFD2, MEGF6, MEST, MIER2, MLN,
MLYCD, MOB1A, MPIG6B, MR1, MS4A2, MTHFSD, MTO1, MUC6, MUTYH, MYO7B, NABP1, NCLN, NCR1, NEURL1, NME6, NPY4R, NR0B2, NRL, NTHL1, NTN3, OBP2A, OR2J2, OXCT2, PACC1, PAFAH2,
PAX1, PAX4, PCDHGA10, PCDHGA11, PCDHGA9, PCDHGB5, PDGFRA, PDX1, PDYN, PEG10, PGPEP1, PHF1, PKN2, PLEKHM1, PLOD3, POLR2L, POM121L2, POU2F3, POU3F3, PRAMEF10, PROP1, PRR14L, PRX, PRY, PTPN1,
PTPRJ, RAB35, RAB3D, RAP1GAP, RENBP, REXO4, RFTN1, RFX1, RFX3, RGP1, RHOT2, RIN3, RNASEL, RSRC2, SAFB, SAMD4B, SART3, SCAND2P, SCGB1D2, SEMA7A, SENP2, SENP6, SERPINB10, SH2D3A, SIGLEC8,
SIRPB1, SLC10A2, SLC12A4, SLC13A2, SLC18A3, SLC1A7, SLC23A2, SLC3A2, SLC49A3, SLC8A1, SMARCD1, SMCHD1, SOAT2, SOS2, SQSTM1, SRF, SSUH2, STAB2, STAT2, STK11, STRN3, STX4, SUPT20H, TAF1, TAOK2,
TBX5, TEDC2, TELO2, TET3, TEX15, TGOLN2, TLE6, TMEM161A, TMEM8B, TMLHE, TMSB4Y, TNNI3K, TNS4, TPSD1, TRAF2, TRAV8-3, TRBC2, TREH, TRIM15, TRIP11, TRPV5, TSPAN4, TSSC4, TSSK2, TULP1,
UCP3, UNC93A, USP15, VPS37A, VRK3, VWA7, XPC, ZBTB43, ZBTB7A, ZFHX2, ZFTRAF1, ZKSCAN8, ZNF154, ZNF174, ZNF197, ZNF335, ZNF343, ZNF362, ZNF44, ZNF550, ZNF551, ZNF556, ZNF671, ZNF79, ZNF839
